# CPC004 HEPG2 6H-wortmannin-10.0

Organism: Homo sapiens
Source: Enrichr library LINCS L1000 Chem Pert
Set type: genes differentially expressed after treatment with a drug or compound
Resource: https://clue.io/

Up-regulated or higher (59):
DKK3, PPP2R5B, SYNGR3, AK2, CNPPD1, PLCB3, ALG12, APOB, LRP10, CRB1, SMNDC1, CEP104, TLCD3A, CD8A, TM9SF3, CA14, DBH, ANKRD12, CALML3, CRAT, CHD3, CACFD1, RAD9A, COL1A1, FMO2,
CGGBP1, EBP, MAN2B1, ANKRD10, BNC2, AASS, GNB1L, EHMT1, FOXF1, EPHA3, BPESC1, ERAP1, AKR1C1, BATF, DIPK2B, BLVRB, BBS4, CD6, DSG2, CD86, PTK2B, RFC2, ATP8A1, CGREF1, FDFT1,
CLN5, APEH, CPS1, JPT2, SLC5A6, AAGAB, DENR, DCT, SMC1A

Down-regulated or lower (81):
- AP3B1 (adaptor related protein complex 3 subunit beta 1)
- NQO2 (N-ribosyldihydronicotinamide:quinone dehydrogenase 2)
- HUS1 (HUS1 checkpoint clamp component)
- MYCBP2 (MYC binding protein 2)
- EDA2R (ectodysplasin A2 receptor)
- FUT9 (fucosyltransferase 9)
- BTD (biotinidase)
- PKLR (pyruvate kinase L/R)
- ANXA11 (annexin A11)
- AP1M2 (adaptor related protein complex 1 subunit mu 2)
- ABR (ABR activator of RhoGEF and GTPase)
- WASHC3 (WASH complex subunit 3)
- RMC1 (regulator of MON1-CCZ1)
- SIKE1 (suppressor of IKBKE 1)
- IL1R1 (interleukin 1 receptor type 1)
- ITM2B (integral membrane protein 2B)
- H1-10 (H1.10 linker histone)
- KLHDC3 (kelch domain containing 3)
- IFRD2 (interferon related developmental regulator 2)
- TERF2IP (TERF2 interacting protein)
- CPSF7 (cleavage and polyadenylation specific factor 7)
- NR4A3 (nuclear receptor subfamily 4 group A member 3)
- AKAP13 (A-kinase anchoring protein 13)
- IGFBP1 (insulin like growth factor binding protein 1)
- SSTR3 (somatostatin receptor 3)
- FTSJ1 (FtsJ RNA 2'-O-methyltransferase 1)
- SERPINB13 (serpin family B member 13)
- RPL18 (ribosomal protein L18)
- RPA1 (replication protein A1)
- PREPL (prolyl endopeptidase like)
- SPINK2 (serine peptidase inhibitor Kazal type 2)
- OGT (O-linked N-acetylglucosamine (GlcNAc) transferase)
- CHMP7 (charged multivesicular body protein 7)
- WNT7A (Wnt family member 7A)
- RREB1 (ras responsive element binding protein 1)
- KLHDC4 (kelch domain containing 4)
- KRT31 (keratin 31)
- CDH4 (cadherin 4)
- PLXNA1 (plexin A1)
- NPEPL1 (aminopeptidase like 1)
- RGS5 (regulator of G protein signaling 5)
- AFF1 (ALF transcription elongation factor 1)
- HSPA13 (heat shock protein family A (Hsp70) member 13)
- ERVMER34-1 (endogenous retrovirus group MER34 member 1, envelope)
- DPT (dermatopontin)
- PDIA6 (protein disulfide isomerase family A member 6)
- ITGA2 (integrin subunit alpha 2)
- AGPAT3 (1-acylglycerol-3-phosphate O-acyltransferase 3)
- ALDH18A1 (aldehyde dehydrogenase 18 family member A1)
- ZNF586 (zinc finger protein 586)
- SLC26A1 (solute carrier family 26 member 1)
- RAB27A (RAB27A, member RAS oncogene family)
- LAMA3 (laminin subunit alpha 3)
- HMOX1 (heme oxygenase 1)
- TADA3 (transcriptional adaptor 3)
- CAPRIN2 (caprin family member 2)
- RIMS2 (regulating synaptic membrane exocytosis 2)
- SOX11 (SRY-box transcription factor 11)
- ITCH (itchy E3 ubiquitin protein ligase)
- RFPL2 (ret finger protein like 2)
- GNAO1 (G protein subunit alpha o1)
- TXNL4B (thioredoxin like 4B)
- AVEN (apoptosis and caspase activation inhibitor)
- ASAP3 (ArfGAP with SH3 domain, ankyrin repeat and PH domain 3)
- COPB2 (coat protein complex I subunit beta 2)
- IGFBP2 (insulin like growth factor binding protein 2)
- HNRNPL (heterogeneous nuclear ribonucleoprotein L)
- AGGF1 (angiogenic factor with G-patch and FHA domains 1)
- SLC3A2 (solute carrier family 3 member 2)
- NPY6RP (neuropeptide Y receptor Y6, pseudogene)
- SLC38A6 (solute carrier family 38 member 6)
- GFRA3 (GDNF family receptor alpha 3)
- KCND3 (potassium voltage-gated channel subfamily D member 3)
- ABHD14A (abhydrolase domain containing 14A)
- MYOZ1 (myozenin 1)
- ASCC3 (activating signal cointegrator 1 complex subunit 3)
- ATF5 (activating transcription factor 5)
- REEP4 (receptor accessory protein 4)
- SLC22A1 (solute carrier family 22 member 1)
- NRP1 (neuropilin 1)
- WSB2 (WD repeat and SOCS box containing 2)
